CRCGN011_HEPG2_24H:P20
Homo sapiens, Harmonizome dataset Carcinogenome Chemical Perturbation Carcinogenicity Signatures

benzoin 19.9 um perturbation at 24 h in HEPG2 (Carcinogenome)

Set type: small molecule perturbation
Association: gene-small molecule perturbation associations by differential expression of gene following small molecule perturbation
Measurement: gene expression by L1000 assay

Increased expression (83):
CIAO3, TREM1, DNAJB2, MCOLN1, PLS1, CCDC92, E2F2, TLR4, STAP2, PPARG, NUDT9, ABCC5, INPP4B, PRKCH, RPL39L, STK10, MAP7, WDR7, CHN1, TIAM1, PROX1, NOSIP, RRS1, KCTD7, KNOP1,
MAPKAPK5, DYNLT3, ZNF83, CD52, CRYBA4, HMOX1, CGRRF1, PLEKHJ1, BMP6, POU4F1, FUT3, GPATCH8, TMEM100, SAP30L, TGFB3, NR1H3, HLA-DRA, CEP72, CYP20A1, IKBKE, GADD45GIP1, CCL18, MCRS1, KRT33B, NECAP2,
RNF13, KLHL4, OTUB2, NUDT1, SKAP1, GTF2A1, RBMXL2, PLXDC2, SLC13A1, INTS7, TBXA2R, LY6G5C, ZSCAN16, PFDN6, FTSJ3, PNPLA6, MISP, GLP2R, CHCHD7, ANO3, VIPAS39, INPPL1, ATXN3, CDH20, LGALSL,
PPP2R3B, FLVCR2, EFL1, CCL15, EMP1, DMTF1, CNNM1, ITGA1

Decreased expression (59):
LDHD, CDC20, SLC7A5, ST6GALNAC2, SLC5A6, CPSF4, PCNA, TMEM50A, HSD17B11, DNAJA3, CNDP2, OXA1L, NGRN, FABP5, DHRS7, PPP2R5E, NRIP1, ADI1, GDF15, ASAH1, TCERG1, FIS1, NUP54, MT1E, MT1F,
LSM5, SLC12A8, WDR91, LRRC41, PRPF4, PGM1, PCK2, LAMC1, CCNC, LY6E, PREB, MTMR6, RGS2, RNF4, IMP4, LSM8, TRIP6, STOML2, SLC6A3, MT1G, PFAS, ADCY1, ARL4D, RAB38, ACO2,
GPBP1L1, CORO1C, SH2B3, STAM, COL6A3, BCKDHA, STX12, CD248, RRAS2
